Organism: Homo sapiens
Source: Enrichr library LINCS L1000 Chem Pert
Set type: genes differentially expressed after treatment with a drug or compound
Resource: https://clue.io/

Up-regulated or higher (51):
BAZ2A, FKBP1A, CASQ2, CYP2R1, APOC4, TATDN2, RIPOR1, GCAT, TSR3, AHCYL2, ITGA10, CPSF7, C11orf71, ABI2, DDAH1, ASS1, AAGAB, CCND2, ATXN10, LRPAP1, ANK2, CCNH, PRL, BCL7A, TG,
SBSPON, CIB2, GYG2, CPNE6, MMP2, C6orf47, ACTL6B, TIPARP, GALK1, EIF3G, ARL4C, DUSP3, ASAP3, TAF1A, ABHD2, ANGPT2, DPT, AURKA, CYP1A2, BRCA2, DOCK9, BBIP1, PRCP, AGER, RAD50,
PPP2R5A

Down-regulated or lower (64):
FAM149B1 PLSCR2 ICAM1 AMACR SH3BP5 SLC22A1 DTNA AURKA JAG2 PAGR1 KLHL26 ARHGAP35 LSM14A RBCK1 CX3CR1 CCKBR PRKAR1A HIF1AN GPATCH1 EED RELB NALF2 CPM AMDHD2 LOX
MNAT1 ITGB3BP KAT6A CHD8 GAPDH L1CAM CSF3R ABCF2 TMEM109 BHLHE40 JMJD6 TAOK2 TIMP2 IMPDH1 KIF14 PLXNA1 P2RY14 NMT1 ACAA1 HAVCR1 KDR ZNF586 CACNA1I HOXD11 BNIP3
STAT5B FAM153A MAP2K5 ARHGAP25 SLC29A1 CUL9 FDFT1 AQP1 SPAG7 CLN3 METRN ALX3 DPT MARS1

Gene list: CPC013 HCC515 6H-hy-50940-10.0
